Positive regulators of density-dependent cell cycle arrest in EpH4
Mus musculus, BioGRID ORCS

Authors screened for genes whose KO resulted in proliferation despite high cell density, suggesting the gene normally contributes to density-dependent cell cycle arrest

Cells: EpH4 (breast epithelium)
Setup: Timecourse, 14 Days
Phenotype: cell cycle progression
Library: GECKO v2 (mouse) (CRISPRn, knockout, Cas9)
Format: Pool, phenotype screen
Genes scored: 22619
Analysis: MaGeCK
Hit criterion: Score.3 (FDR) < 0.25
Study: Fomicheva M (2020), PMID 33185187

Hits (6):
- Nf2 (neurofibromin 2): MaGeCK Score 3.89e-09
- Rock2 (Rho-associated coiled-coil containing protein kinase 2): MaGeCK Score 1.5e-07
- Ptchd1 (patched domain containing 1): MaGeCK Score 2.32e-06
- Ube2m (ubiquitin-conjugating enzyme E2M): MaGeCK Score 8.39e-06
- Traf3 (TNF receptor-associated factor 3): MaGeCK Score 9.34e-06
- Asph (aspartate-beta-hydroxylase): MaGeCK Score 1.08e-05
